Organism: Mus musculus
Source: Enrichr library RNAseq Automatic GEO Signatures Mouse
Set type: genes differentially expressed between conditions of a GEO RNA-seq study

Up-regulated or higher (250):
2300009A05Rik, Abat, Abca2, Abca8a, Abcc3, Abhd14b, Abhd6, Acaa1b, Acat3, Acp6, Acsm5, Acy1, Adss1, Afmid, Agmo, Agxt, Ahcy, Akr1c13, Akr1c14, Akr1c19, Akr1c20, Akr1c6, Akr1d1, Akr7a5, Aldh4a1,
Amacr, Amdhd1, Angptl3, Aox3, Aph1a, Apol7a, Aqp8, Ass1, Baat, Bbox1, BC029214, BC089597, Bckdhb, Bdh2, Bkgd, Bphl, Bri3bp, C2cd2, C8g, Ca14, Ca2, Ca3, Ca5a, Ca8, Cat,
Ccdc107, Ccs, Ces1d, Ces1e, Ces1f, Ces1g, Chpt1, Cimap1b, Cimip3, Cisd1, Clcn2, Clybl, Cmbl, Cmtm8, Coq10a, Coq8a, Csrp3, Cth, Cyb5a, Cyp2c29, Cyp2c50, Cyp2d22, Cyp2f2, Cyp3a11, Cyp3a25,
Cyp3a59, Cyp4a10, Cyp4a14, Cyp4f14, Dctpp1, Dcxr, Ddah1, Degs1l, Dera, Dgcr6, Dhdh, Dnase2b, Gpt, Dpys, Dusp28, Dyrk2, Echdc3, Emc9, Enpp2, Ephx1, Esrra, Ethe1, Etnppl, Fbxo3, Fdx1,
Fmo1, Ftcd, Galm, Gamt, Gapdhrt, Gas2, Gask1a, Gbe1, Gclc, Glrx, Glrx5, Gls2, Glt1d1, Gm4956, Gnmt, Gpld1, Grcc10, Gsta2, Gsta3, Gstk1, Gstm6, Gsto1, Gstt1, Gstt3, Gstz1,
Gys2, Hamp2, Haus4, Hibadh, Hnmt, Hoga1, Hpd, Hsd11b1, Hsd17b6, Hsd3b2, Hsd3b3, Hsd3b5, Hyi, Iah1, Igfbp2, Inmt, Isoc1, Bri3, Ivd, Keg1, Khk, L3hypdh, Lactb2, Lrit1, Lrtm1,
Macrod1, Maob, Gck, Mcee, Mcrip2, Mief2, Mims1, Mmp15, Mpc2, Mplkip, Mreg, Mrpl12, Mycl, Nat8f1, Ndrg2, Ndufa6, Nipsnap1, Nit2, Nqo2, Nrn1, Nudt1, Ociad2, Otc, Oxld1, Pah,
Papss2, Pbld2, Pctp, Pdk1, Pecr, Pex7, Phospho1, Pik3c2g, Pipox, Rbp4, Prodh, Prxl2a, Prxl2b, Ptms, Pxmp2, Pygl, Rad23a, Rarres2, Rdh16, Rdm1, Rnf125, Rorc, Sardh, Sco2, Sdhb,
Sdhd, Selenbp1, Selenbp2, Sema4g, Serhl, Sfxn5, Sirt3, Slc10a1, Slc17a4, Slc22a30, Slc22a7, Slc25a10, Slc2a2, Slc47a1, Slco1a1, Slco1a4, Spc24, Spp2, Stard7, Steap3, Sugct, Sult1b1, Sult1d1, Sult2a8, Syt3,
Tk1, Tlcd2, Tmem106b, Tmem14a, Tmem63b, Tmie, Tmprss6, Tmt1a, Tob1, Trmt9b, Tsc22d1, Ttc23, Ttc39c, Tymp, Uck1, Ugp2, Ugt1a9, Ugt2a3, Ugt2b34, Ugt2b35, Ugt2b36, Uox, Upp2, Uroc1, Zfp787

Down-regulated or lower (250):
Dnajb9, Itih3, Hspb1, Junb, Arf4, Mmp8, Osmr, S100a9, Dnajb11, Tmem119, BC048546, Bhlha15, Pdia3, Sec31a, Txlna, Fkbp11, Clptm1l, Grn, Ssr3, Myd88, Il17ra, Cd14, Atp11a, Syt12, Ang,
Creb3l2, Serping1, Dnajc3, Spp1, Pim1, Ppib, Efhd2, Elf3, Saa1, Il1rn, Lmna, Saa3, Creld2, Kcnt2, Litaf, Acp3, Rhbdf2, Lbp, Edem1, Egr1, St6gal1, Srm, Tmed9, Asns, GM20425,
Gm28043, Dusp5, Plaur, Dnajc12, Tifa, Fabp5, Ier5, Raph1, Asap3, Ambp, Ldha, Cope, Atg9b, Copa, Slpi, Lrrc75a, Cyb561, Ddost, Parp3, Tmem39a, Farp1, Saa2, Txndc11, Zfp9, Slc35b1,
Sdf2l1, Fgl1, A1bg, S100a11, Cygb, Hapln4, Syvn1, Has1, Mvp, Cxcl2, Pzp2, Efna1, Icam1, S100a8, Atf3, RP24-560O24.2, Fam187b, Pros1, Tha1, Cntnap1, Marveld3, Tspyl2, Dnajc10, Septin5, Cadps2,
Uggt1, Thbs1, Il18bp, Gfpt2, Slc13a5, Gas6, Manf, Apcs, Slc30a5, Itih4, Reep5, Sema4b, Dpagt1, Il1r2, Wars1, Irak3, Gfpt1, Lpgat1, Orm1, Dpp9, Hsp90b1, Ifitm2, Serpine1, Grina, Btg2,
Flot2, Gabbr2, Plxnb1, Calr, Hip1r, Tmed3, Cp, Fndc3b, Slc13a3, Dynll1, Ikbke, Cpb2, Yif1a, Orm2, Pdia6, P3h1, Kdm4a, Hcar2, Fgb, Sel1l, Tgm2, Sec61a1, Slc17a9, Slc38a10, Prg4,
Skap2, Gsdmd, Entpd7, Fga, Lcn2, Lrg1, Slc39a7, Sec61b, Alpk1, Plpp5, Eif2ak3, Ficd, Ier3, Nfkbiz, Krt18, Tmem214, Trim47, Ticam1, Cfh, Nhsl1, Rpap3, Hyou1, Socs3, Prrc1, Septin11,
Pdia4, Slc11a2, Ell, Ccdc149, 6430548M08Rik, Derl3, Mid1, Vps37c, Ssr1, Serpina3n, Hmox1, Saa4, Cpne8, Spcs3, P4hb, Ccdc134, Sbno2, Myh9, Hpx, Ccdc167, Hp, Mt1, Btg3, Col15a1, Arfgap3,
Srprb, Ubb, Ifitm1, Isyna1, Bbs9, Hspa5, C3, Stx5a, Steap4, Jpt2, Mustn1, Psat1, Jak3, Nucb2, Tram1, Fos, Zc3h12a, Ddit3, Vmn1r-ps128, Qsox1, Cxcl1, Flot1, Ptpn1, Mlec, Ctsj,
Timp1, Plscr1, Pdpn, Tmem176a, Tmem176b, Actg1, Pdgfra, Unc13b, Surf4, Fam25a, Fosl2, Gmppb, Smyd1, Tmem258, Crybb3, Srxn1, Trem1, Sel1l3, Cad, Nans, Serpina10, Prtn3, Ccl6, Clec4e, Cav2

Set: Paternal Nicotine Exposure Offspring GSE155308 1
Study: GSE155308
